# GSE149468 Fasting-18Hrs Mm Cerebellum

Organism: Homo sapiens
Source: Enrichr library Diabetes Perturbations GEO 2022
Set type: genes differentially expressed in disease samples or models against controls
Resource: https://appyters.maayanlab.cloud/#/Gene_Expression_T2D_Signatures

Up-regulated or higher (135):
ABRA, ACER1, AIPL1, AKAP3, ALOX15, AMBN, AMELX, ATP6V1E2, AURKB, BHLHA15, BHMT, BMP15, BPIFA1, BUB1, CABS1, CACNG1, CAPN12, CCL22, CD244, CDH26, CES5A, CLDN19, CLDN22, CLDN7, CLEC1B,
CLNK, COLEC10, CORT, COX7B2, CPN2, CXCL5, CYP1A1, CYP2R1, CYSRT1, DAW1, DIO1, DMBT1, DPPA2, DTHD1, DUSP9, DYDC1, EFCAB10, EMX1, FBXO15, FEV, FHL5, FOXA3, FOXH1, FRMD7, GALNT3,
GCM1, GDF1, GDF15, GFY, GLYATL3, GP9, GPR152, GPX6, GRM6, GSG1, GZMA, HGF, HOXA5, HOXA7, HOXB3, HS3ST3A1, IDO1, IL1RN, LENEP, METTL21C, MISP, MOV10L1, MS4A3, MS4A7, MST1,
MUC13, MUC5AC, MYH13, MYO18B, MYOZ2, NHLH1, NPM2, OSM, OTOP2, OTOS, PARPBP, PCSK9, PIGR, PIWIL4, PMCH, PON1, PP2D1, PRM3, PRR22, PRR29, PRSS57, PZP, QRICH2, REG3G, RHAG,
RHBG, RHO, ROPN1L, RP1, S100A8, SCGB1C1, SCGB3A1, SCTR, SERINC4, SERPINB13, SH3RF2, SLAMF1, SLC25A48, SLC5A2, SOSTDC1, SPATA22, SPATA4, SPDL1, SPINK2, SPINT1, STYXL1, SYNGR4, TCF21, TFF3, TMEM207,
TRIM29, TRIM71, TROAP, TULP2, UGT2A1, UNC93A, USP43, VMO1, VPREB1, WDR38

Down-regulated or lower (170):
ACE2, ADGRF1, ADGRL4, ALAS2, ALDH3B2, ANGPT4, ANGPTL4, ANKRD34C, ANKRD63, ANKRD7, ANPEP, APOA4, ARHGAP36, ARL11, ART1, ART4, ATP10A, ATP6V0D2, BAIAP3, BCO1, BGLAP, BRS3, CAMKV, CBLN2, CCNO,
CD101, CD247, CD36, CDH9, CHAT, CHODL, CHRM1, CHRM5, CILP, CKM, CPNE7, CRACR2A, CRYBA4, CSF2, CYP4B1, DBH, DCC, DDN, DHRS7C, DRD2, DUOXA1, E2F8, EDN2, EPGN, F2RL1,
FAM124B, FITM1, FMO2, FOXL2, GABRQ, GCNT7, GDA, GIMAP5, GLIS1, GLP2R, GPR142, GYS2, HCAR2, HNF1B, HRC, HSD17B2, HTR1A, HTR4, HUS1B, ICAM5, IGFLR1, IL17C, IL27, IL2RB, IL7,
IL7R, IRS4, ITGA2, KCNA5, KCNG1, KCNH5, KCNH8, KCNK7, KCNV1, KRT77, KRTAP5-4, LACTBL1, LHX9, LKAAEAR1, LOXL4, LRRC3C, LRRC66, MAEL, MC4R, MCHR1, MEI1, MEOX2, MYH3, MYLK3, MYOG,
MYOT, MYOZ1, NDST4, NPPB, NRGN, OTOG, PAX5, PDIA2, PGLYRP2, PI16, PIWIL1, PLCZ1, PMFBP1, POU4F1, POU4F2, PRND, PYHIN1, RBP3, RIPPLY1, RLN1, RXFP2, RXFP3, S1PR4, SCN4A, SELP,
SERPINA12, SH2D2A, SHOX2, SIX3, SLC25A31, SLC26A9, SLC6A2, SMAGP, SMC1B, SPTBN5, SST, SSTR4, STK32B, STKLD1, TAC1, TACR3, TBX4, TCF7L2, TCFL5, TFAP2D, TICAM2, TKTL2, TM4SF20, TMC8, TMEM174,
TMEM182, TMEM52B, TNNI3K, TNNT1, TNNT2, TOPAZ1, TOX3, TRIM38, TRPV1, TSLP, UGT2A2, USP9Y, VIP, VSIG8, VWF, WNT2, XDH, ZAR1, ZBTB16, ZSCAN5B

Study: GSE149468
